Gene set: LJP005 HT29 24H-tozasertib-10
Species: Homo sapiens
Database: Enrichr library LINCS L1000 Chem Pert
Set type: genes differentially expressed after treatment with a drug or compound
Resource: https://clue.io/

Up-regulated or higher (157):
ABCG1, ACKR3, ADD3, ALDOC, ANXA4, AOC1, ARMCX1, ASAH1, ASS1, ATP9A, BAZ2B, BCL6, BEX1, BEX3, BEX4, BNIP3L, BTG1, BTG2, C14orf132, C1RL, CALCOCO1, CAMK2N1, CAPG, CBLB, CCNG1,
CCNG2, CDH17, CELF2, CES1, CFB, CFTR, CLIC5, COLEC12, CRYM, DAB2, DACH1, DDX3Y, DEFB1, EDN1, EFNA1, ERBB3, F13A1, FGFR2, FHL1, FNBP1L, FOXD1, FOXO4, GABARAPL1, GCC2, GLRX,
GPR137B, GPX3, GRAMD2B, GSN, GULP1, H2AC25, H2AC6, H2BC5, HBP1, HERPUD1, HLA-E, HMGCS1, HMOX1, HSD17B11, IDH1, IFI6, IGBP1, INSIG1, IRS2, ISG15, ITM2C, KDM3A, KLHL24, KLHL9, KRT20,
LCN2, MAFB, MAGED2, MAP2K5, MGST3, MKRN1, MN1, MTSS1, MVP, MXI1, N4BP2L2, NCK2, NMRK1, NNMT, NPC2, NUPR1, OPTN, ORAI3, PBXIP1, PCCA, PCK1, PDCD4, PDZK1IP1, PHYH, PIK3IP1,
PINK1, PLA2G2A, PLCB4, PNRC1, POLR1D, PRKCD, PROM1, PROS1, PRSS23, PRSS8, PRUNE2, PSMB8, QPRT, RAB13, RAB17, RARRES1, RETREG2, RPL31, RSRP1, SAT1, SC5D, SCD, SCNN1A, SH3BGRL, SKAP2,
SLC2A10, SLPI, SNX2, SOX4, SPINK1, ST6GAL1, ST6GALNAC2, SYF2, TCEAL9, TFF3, TMC5, TMSB15A, TNFSF10, TNNC1, TNNT1, TPM1, TPP1, TSC22D3, TUBA1A, TXNIP, UQCRB, USP3, VDAC1, VEGFA, VWA5A,
WBP1L, WDTC1, WIPI1, YPEL5, ZMYM2, ZNF277, ZNF91

Down-regulated or lower (155):
ABCE1, ADO, AGPAT5, AMD1, ANP32E, AQP3, ASF1B, ATAD2, ATF5, BOP1, BRCA1, BYSL, C1QBP, CAVIN1, CCNA2, CCNE1, CCNE2, CCT5, CD320, CDC25A, CDC45, CDC6, CDC7, CDCA4, CDK1,
CENPU, CHEK1, CHEK2, COL15A1, COL1A2, COL3A1, CSE1L, CSTA, CTPS1, CXCR4, DDX21, DKK1, DNAJC9, DONSON, DSCC1, DTL, FABP5, FAM216A, FEN1, FOSL1, GINS1, GINS2, GINS3, GRWD1, H2AX,
HLA-DQA1, HLA-DQB1, HPRT1, HSPA8, ID1, IFRD2, IGLL1, IPO4, IPO5, KRT13, LEF1, LIG1, LMNB2, LOXL1, LTF, MAD2L1, MCM10, MCM2, MCM3, MCM4, MCM5, MCM6, MCM7, MELK, MRPL3,
MRTO4, MSH6, MTHFD1, MYBL1, MYBL2, MYC, NAT10, NME1, NOLC1, NOP16, NOP56, NPM3, NUP155, NUP205, NUP210, NUP98, ODC1, P2RX5, PA2G4, PAICS, PCNA, PDSS1, PEG3, PFAS, PHLDA2,
PMP22, PNP, POLA2, POLD2, POLE, POLE2, POLR3K, PPAT, PPIF, PRKDC, PTGES, PTGS2, PUM3, PUS7, RAD51, RANBP1, RFC2, RFC3, RFC5, RPP40, RRM1, RRM2, RRS1, S100P, SCARB1,
SEH1L, SKP2, SLC25A15, SLC5A6, SNRPD1, SPRR3, SRM, SRP72, SRPRB, SRSF7, ST3GAL5, SUV39H1, TFRC, TGFA, TIPIN, TLCD3A, TMEM109, TMPO, TMX2, TOR3A, TRAP1, TRIP13, TSPAN4, TSR1, TUBG1,
TYMS, UBE2C, VARS1, VRK1, ZWINT
